# BRD-K29298614

Organism: Homo sapiens
Source: Harmonizome dataset LINCS L1000 CMAP Chemical Perturbation Consensus Signatures
Set type: small molecule perturbation
Association: gene-small molecule associations by differential expression of gene following small molecule perturbation
Measurement: gene expression by L1000 assay

Increased expression (283):
TBX3, VANGL1, FZD4, PMM2, ZBTB24, PNPLA4, PELI2, ACE2, PRKG1, ERG, SAMD4A, SEC63, TMEM135, NOX4, DNTT, MFAP5, LRP2, JADE3, TRIB3, FAAH, CACNA1D, RALA, NBEA, SLC7A9, RAB11FIP3,
CANT1, ZNF345, TSPAN12, JRKL, EDNRA, ZNF34, RUFY3, RAI2, DNM1L, NKAPD1, ADAMTS5, ZNF480, PLEKHA5, ZNF623, PSG2, PPCDC, FLT4, LDLRAD4, OAS1, ZNF155, FILIP1L, ABCD2, CNTN5, MTTP, MINDY2,
LONP2, CUL5, ENOX1, ARMC9, HILPDA, TCEAL4, ZKSCAN5, MMP1, KIAA0040, PCLO, UTP3, QPRT, NAA40, BAZ2A, IFT38, ZSCAN32, MTUS1, TRIM52, POLR1F, SYNJ2BP, HOXD1, SULF1, POGLUT2, MTMR9, FAM13B,
ZNF16, SNRK, ZNF12, TUBGCP5, PLAAT2, NUP58, RUNX1T1, USP8, GYPE, YARS2, SPATA7, PSG3, PHOX2B, RGS5, SLC2A11, ZBTB10, LINC01587, CEP83, TRAF6, KLHL9, CIAPIN1, ZNF7, ACSL6, NUFIP1, RAG2,
TCIM, DCAF13, WASL, TNFSF10, USP16, ABCC9, UBA7, ZNF14, PART1, ENPEP, CYP7A1, RYBP, C10orf88, AMACR, WDR73, ZNF148, KRT36, ZEB1, KHDRBS3, MRPS11, GUCY1A1, TTC17, PYROXD1, ARID4B, SCRN3,
DCAF1, CPLANE1, HAND2-AS1, PHLPP2, MRPS14, BRWD1, PNLIPRP2, SMPDL3A, EFNB2, PRUNE2, WRNIP1, SNTB2, SETD4, LPAR6, ZNF235, IFNAR2, PCDHA2, VAMP5, SEC61G, CCDC47, SCGN, CEP72, AOC3, ZNF702P, DET1,
VPS13C, SLC8B1, STX17, ZBTB43, MICAL1, GTPBP10, AMMECR1, ZC3HAV1, ADAMTS1, POLI, CCZ1B, KCNJ8, PDGFRL, SC5D, ZNF696, ZNF571, NR2C1, GYPA, CNOT2, TMF1, TTC12, LEP, SLC3A1, TRADD, THSD4,
RSAD2, TMEM115, ZNF107, THAP10, XIAP, MAP3K7CL, SKP2, NAT9, CDH2, RANBP10, MYO1A, ZC3H4, RRAD, ANGEL2, CLOCK, ZNF234, MYLK, MEIS1, FAIM, ZDHHC17, YAP1, FAM13A, EWSR1, TRPC6, RUNX1,
SLC27A3, PIN1, WT1, MAB21L1, ZNF432, RASSF9, MAP3K12, FMO1, ACOX2, SLC24A3, TRIP11, LINC00115, CHGB, TMX2, MYH10, PAXBP1, FBLN5, EXPH5, GRK3, ZNF770, CHFR, HIRA, SRPX2, ZNF271P, CD1E,
DYNC2LI1, PTRH2, AP3S2, VIP, LTN1, CHRNA3, TCTA, NR1H4, CCND1, FLT1, HSD3B1, NMBR, PLXDC1, FANCI, GALNT6, DSG2, BAHCC1, TNRC6B, MFAP3, EGLN3, GNAQ, ZNF112, APOLD1, GOLGA5, STOML1,
SMG1, TDRD1, SULT1E1, ZNF484, DIPK1A, OR2B2, CNPPD1, COBLL1, PDHX, CRY2, FYCO1, CYP11B1, WNT2, PRR5L, NDUFB2-AS1, GREM1, SLC18A1, PTPRD, CHN2, RPGRIP1L, RHD, TMEM51, RALGAPB, ZNF614, RAB31,
UTRN, CYB5A, GUCY2F, DPP4, RAB21, PPP2R5E, DDC, SEMA6A

Decreased expression (350):
HTATSF1, PDE7B, SPANXD, DLX4, CMKLR1, ALPL, GABRP, CD19, CHRM4, B3GNT4, MUC5AC, URI1, PROP1, CMPK1, KCNE2, TFDP3, GDF5, MACROH2A2, DENND6B, SOX9, PRKCB, ZIC1, SOX10, PRLH, PLCG2,
ST3GAL4, COQ3, DLX5, SLC66A1, FZD8, NOX5, CD8B, MAST1, AQP6, PRRX2, SOX5, CCNI, NPFFR1, EPHA2, ITGA10, TNFRSF13B, CYTL1, GPR173, ATP4B, SDC4, WDR41, RPL5, CLDN18, F3, KCNA2,
C11orf16, MIA, ULBP1, GRIK5, BARX1, ATP1B1, ENTREP3, SCNN1B, SERPINA7, B4GALNT1, MEPE, KIR2DS4, USP22, DLEC1, GH2, CALB2, ACTN3, FSHB, ACTN2, VAV1, GMPS, DRD5, PCDHGA9, HCN2, DHTKD1,
RCVRN, CHIA, CUL9, TECR, DCTD, APOH, HOXC11, PZP, SERPINA4, POTEKP, STYXL1, CRHR1, CTF1, RAP1A, KRT33B, OPRD1, TAPT1, POLR1C, MUC6, NDUFV2, PAK3, SIX3, TMED1, JPT2, LHX3,
PPP2R5D, FOXN1, FHL3, KALRN, FAM171A1, MAP3K10, ATP2C1, EIF3E, CCKAR, TSPAN8, RDH8, BCKDHA, BUD23, POP4, LIPF, SLCO4A1, TBC1D1, DSCAM, NFE2L3, SUN2, MNMIP1, FXYD1, GBX1, CES1, CD79A,
RDH16, KCNC4, SSTR3, GOLM1, FAM153A, FOXG1, CD38, CNGA1, NENF, NCAPD2, DNAH3, RTL8A, IL27RA, NRDC, CHST4, PLA2G2D, CHI3L1, PRAMEF10, PLPP2, CSH1, SERPINB10, EXOSC9, LHX2, DHPS, COL9A3,
CSNK2B, MYL7, CHRNB2, KIF21B, ART1, TGM5, CYP1B1, AUP1, DLX6, EML3, ACSL4, PAX5, TNFSF11, COLGALT2, SLC5A7, YIF1B, MS4A1, CYP2E1, DNPH1, KRTAP5-8, GFRA3, RPL14, MT1M, APH1B, KCNN4,
YIPF2, AVPR1B, ITM2A, SYT2, DCPS, STON1, DTX3, MYCN, SLAMF7, RARG, MARCO, GUCA1B, KLK14, KLRC3, AVP, HDDC2, SERPINA3, NPPA, SCRG1, NDUFA10, POU2AF1, PRDM12, ANXA10, PSTPIP2, DNASE1L2,
PPIE, CBLIF, PPA2, TMEM59L, LCN1, ALX1, IL23A, PIAS3, SF3B4, TAC3, GABRR2, EPX, HLA-DOA, GP9, CST3, EXTL1, CNTFR, PDZD7, KREMEN2, UXT, VWA7, DHX32, PRDX4, RAMP2, FBXW10B,
PHGDH, POLR1E, CYP4F12, SLC9A7, GAGE1, RPL19, CCNE1, PTCH2, CAV3, PTDSS1, ZBTB7B, IDH3G, PGC, ERBIN, CATSPERZ, FKBPL, TBCA, CRYBB3, PRRG3, ORM1, CENPA, TUBA4B, CCL23, DCLRE1B, TRIM17,
ERCC2, TRPC2, CRP, PRAMEF12, ANP32E, PENK, PAPSS1, IL10, ACTL8, ILKAP, HIVEP3, C1QL1, UXS1, PFKFB4, BUB1B, CXCL13, PSMD4, RHOG, RPS25, SLPI, ALS2CL, MTHFR, DUSP13B, GAST, LHFPL2,
MFGE8, NDRG2, LTA, LECT2, PLD3, RPL3L, P2RX6, GLO1, DUSP11, GRHPR, PDE1B, SGK2, PRDM8, CNMD, NOVA2, C8B, PIK3R5, SLC2A6, RPL23A, PARP1, POM121L2, GALC, PRSS22, DENND1C, KLF15,
CCDC71, PTGES, PRSS50, MGAT5, SPTBN4, LEPR, TSNAXIP1, TSPAN32, NUDCD3, KYNU, KHSRP, ATP4A, S100A3, RUSC2, MINDY1, ART3, CTNNA3, BCAS4, CRYGD, TBC1D5, TSN, SEMA4G, TLL2, COL11A2, UQCRFS1,
PRKACA, CSDE1, C5, SLC5A2, MAPRE3, CHST8, CETP, EVX1, NOCT, CCNP, GH1, THBS4, SPX, SLC13A4, KLRK1, IFNG, FGF6, COL2A1, GHRHR, CD22, STAT4, SERTAD2, POMC, TNFRSF17, PPID
